fusidic acid
Homo sapiens, DSigDB

Evidence: expression signature from Connectivity Map microarrays

Up in HL60 cells (16):
UBXN4, ADAM10, ERLIN1, CCNG2, BRIP1, NEAT1, NXT2, TMED2, SRSF1, DDX3X, MCL1, PSAT1, MIR612, CD46, PICALM, PRKAR1A

Down in PC3 cells (7):
ATM, CANX, LIMD1, SNAP23, SRPK1, TMED2, YWHAE
